GSE202434,GSE202438 13 V 0 TALAZOPARIB HUMAN
Homo sapiens, Enrichr library RummaGEO DrugPerturbations 2025

Study: GSE202434, GSE202438
Set type: genes differentially expressed after treatment with a drug or compound
Resource: https://rummageo.com/

Up-regulated or higher (1033):
RPS6KA1, KRT7, FN3K, PEX5, RFX1, CTAG1A, BLVRB, EFNA1, ADAR, SLC25A23, CGN, TECR, RAP1GAP2, CCDC8, THBD, MPZL1, PRPSAP2, PLA2G2A, MAPRE3, NELFB, AGPAT3, GPR108, CLN3, HS6ST1, ARAP3,
CCNI, CHMP4B, RBM47, SOX4, BMP1, SCAF4, HIPK3, MCM3AP, LIMK2, NHSL3, PTHLH, MTURN, TOB2, WBP11, RALGAPA2, SEL1L3, ARFGAP2, FBXO32, SOS1, ZNF280A, EMP1, MROH1, FOXO3, DNAJA2, PRKCD,
ZNF274, MAPK13, UGT8, NRM, DPRX, ERBB2, BLCAP, CDH24, GNPTG, ARRDC1, WLS, PCGF2, ALDH9A1, WNT4, HOOK2, LGMN, TCIM, CTSH, ANKRD33B, ZC3H4, SEPTIN3, OR8G5, WDR83OS, IGFBP6, FERMT1,
MON1B, CORIN, NOP53, SPOCK1, FAM120A, ALDH3A2, E2F8, RNASEL, FABP4, IQSEC1, CALR, MKS1, SLC7A8, TMEM107, ZBTB45, CPOX, ZNF358, EXD2, SLC44A2, TUBGCP3, GSTP1, RPS6, USP42, ZYG11A, UNC13D,
EFNB1, TMEM8B, H2AC6, TAGLN2, LYPD3, DLL1, AMOTL1, TTYH3, NR1H2, LPCAT3, PTGFRN, COX10, KRT3, COPA, MCM6, PNPLA4, CLDN7, EPN3, EXTL3, UBA6, KLK9, ZNF675, NHERF1, ZNF395, FTSJ1,
RUNX1, CDSN, ATF7IP, DHRS3, LTBP4, TMEM98, PKP2, PIGT, CUX1, CAMSAP2, CPAMD8, OBSL1, CRKL, UBE2I, ZNF185, DAPP1, FAM50B, GLYAT, TIAM1, EGR1, GALNT12, IGSF3, WWP2, IARS1, GDA,
SEMA4D, LAMP1, USP22, KRABD1, NCOA7, TFEB, SF3B3, FANCD2, PPP3CA, AKIRIN2, IRF2, KDM2B, TMEM214, PGAP4, RPSA, RPL13A, DOCK6, SEPHS1, ZMAT4, CHMP2A, MANSC1, HIF1A, SDHA, ARL4D, MB21D2,
DSG2, POLR1D, MGAT5, TRIM26, HIC2, NR2F2, NPEPPS, DNMT3B, CMTR1, PRPS2, GBP2, PSME4, PTPRF, CMBL, NRSN1, GYS1, ACP2, ZNF804A, HACL2, MCEE, RTL6, RNF168, HCAR3, GTF3C5, ARHGEF3,
CASP4, OXCT1, KHK, DHX57, HS3ST3A1, GAPVD1, DLX5, MAGT1, GRN, GABRA3, ARHGAP35, TSPAN14, PLAAT3, A2ML1, COBLL1, SURF4, CTCF, SPPL3, GATAD2B, MAN2A1, FOXJ2, SYT14, TBC1D1, SYTL3, UNK,
IL36RN, CTPS2, TKT, RPUSD3, PDGFA, RFT1, DPM3, MID1IP1, RPAP1, ATP5F1C, RAB43, MMP28, MISP, PRR12, RBM12, DHRS7, ZNF707, CCNY, JMJD7, PPP2R3A, PRKCA, FARS2, HNRNPUL2, NOTCH2NLB, SLC37A2,
RIPK4, COA3, CFDP1, DYM, MARCHF6, FOSL2, OSBPL3, PROSER1, MRPL13, SLC16A14, LRRC8E, VTCN1, EEF1A2, DYNLL2, MAN2B1, TPP2, WARS2, TCF7L1, NDRG4, VPS4B, ZNF584, ANAPC1, SAV1, C1orf21, H2BC5,
TNFRSF21, SLC39A7, KIAA0930, HRNR, PHEX, PHF13, TUB, HSPA5, AURKB, LPXN, THBS1, SPRR3, RBBP8NL, TSPAN1, GDI2, TLE1, CADM4, ENTREP3, S100A11, GNAS, CREG1, CDC42BPB, NLRP7, SERTAD2, FBLIM1,
HOOK1, SELENOI, COMMD7, IKBKE, PPP2R1A, COXFA4, CDH18, PRPF38B, MSRB1, LONP2, TMEM54, TRAK1, SYTL1, PARP1, KDELR1, PTER, ZNF219, OTUD7B, EIF3H, WNT7B, TYK2, TAX1BP3, TSPO, GNG4, UNC5B,
ATRAID, HGSNAT, TTC7A, PFKFB3, S100A7, GPATCH8, CTSS, TRIM14, CEP112, RAB3D, NONO, IMPA2, CLTC, HOXC12, UBE2D3, EFNB3, TRDN, OAS1, ZNF837, ARHGEF37, DMTN, STX5, COL6A2, MEGF6, CRB3,
PFKL, ACTMAP, GAS6, LGALS3BP, TRIM44, PRDX5, F11R, ICOSLG, SLC35F6, RBSN, RCC2, XAB2, GTF3C2, TSC22D1, RBM26, FLII, ARMCX3, PLPBP, H2BC12, THSD7B, VWA8, TNFRSF11B, CCDC47, BCAT2, FAM117B,
UBALD2, GRIN2D, PCSK6, CCNK, SEZ6, CCNA2, FAM110C, DTD1, HADHB, CDA, ALG12, KLF3, DIP2C, NLRP2B, ARHGAP23, YIPF2, RASA4B, PDE9A, ABHD4, MEAK7, NAIF1, H1-2, PALLD, DDR1, TRIP6,
CSF2RA, PDIA3, BCAM, IFI44, CSAG3, NSD3, CHEK2, UCHL1, GOLGA2, OST4, LRP10, ARHGEF10, VANGL2, GPN1, EIF2AK2, EXT2, TMEM117, SLITRK6, DYNC2I2, TEF, MTMR4, ABCA2, TNIP1, ZNF446, MBOAT1,
PPP2R2A, CLCA2, CLDN4, KREMEN1, A1BG, TIMP2, ZSCAN22, TMEM154, SPRYD3, ELF3, PIGU, N4BP1, DARS2, ATP1A4, COASY, RGS9BP, PSD4, RXRA, PHLDB2, BCL7A, COX7B2, SERPINB2, CRNKL1, IL17RA, PPP1R3D,
ALOX15, ERP29, OSBP2, HMGN2, LUZP1, GPD2, SERINC2, NAGLU, SLC1A4, UBXN6, TP73, SAP130, DHX38, TSC22D2, FUCA2, SH3PXD2A, ASCC3, LOC102724428, H2AC19, FLRT2, ANKS1A, CHRAC1, TPD52L1, ST13, RBM23,
GRTP1, PPARD, AARS1, CALM1, FTH1, LRRC8D, INHBA, HLA-C, PABPC4L, HNRNPM, EIF4B, AMZ1, HOOK3, NDE1, MGST2, RAB40C, ITGA6, PINK1, XBP1, PLCB3, RAB11FIP5, SNX17, MYORG, PIK3CG, CDK2AP2,
SEL1L, TMEM102, AP1M2, CYB561, ABRACL, UBALD1, DDX52, USP5, MOSPD3, MSX2, SLC1A5, DLST, LFNG, SP2, BRD3, GAA, STAU1, SORT1, NLGN4X, MPP3, RAB27B, BRIP1, C1orf210, MEIS2, CCDC120,
CDCA7L, MARCO, JAG1, SLC25A6, HTRA2, SELENON, CGREF1, PARD3, HOMER2, SLC25A42, EHMT2, SLC22A23, PTPRB, FBXO11, DAAM1, ANO10, PTPRK, QDPR, BLTP3A, PLEKHG3, DERL1, HSP90B1, BAIAP3, SERINC5, RNPEP,
CBX8, USP32, PABPC1, DICER1, SUMO2, EIF2AK1, PATZ1, AGRN, ZNF414, DCAF7, MSH6, KLHDC3, MKRN2, GDPD5, NDRG3, NIBAN1, PCBP1, GMIP, TAF4, PCDHGB1, PROC, CBR1, SLC7A11, KIF1B, SUN2,
NUP214, SLURP2, MSL2, TIPE1, UBE4B, UPK1B, KDM2A, PRXL2B, EHD2, IRS2, TRIM25, PLEKHF1, PIK3IP1, PRR9, EGF, MTPAP, GPX3, ZNF687, RNF10, ETV6, SALL4, IGSF8, EPPK1, HNRNPA0, HMCES,
OVCH1, HELZ, RTL10, MCC, ADNP, TNK1, MAG, UBR5, NDRG1, TRIM16, MT1X, CNOT12, ANG, ODAD2, LYRM4, ANO1, SLC7A2, WNT10A, TEAD3, CELSR1, UBE2H, HADHA, NMT2, NFKB1, SEC24B,
KHDRBS1, PDHX, CAVIN3, RNF185, JAGN1, RXRB, NCAPD2, CDIN1, GLE1, C6orf132, KRT78, PLEKHA5, NAGA, CDH15, MCM4, APOBEC3C, SLC2A1, RPL18, TALDO1, OXA1L, LSR, CIRBP, CWC22, FEZF1, RNF44,
RPRD2, ZNF561, TAF2, SH2D3A, CBLN1, MPP2, KDSR, TET3, SLC37A1, ITPKC, RIC1, DMKN, CT83, STXBP2, PLEKHA2, AHR, DENND11, SCD5, STAP2, SPC24, STK24, FGFR3, YWHAZ, MGST1, RNF26,
SMARCD2, ILRUN, SMC4, EIF3E, ARHGAP1, TMPRSS15, MYO1B, FDXR, MTAP, VIPAS39, DGCR2, COL4A5, ENPP5, B4GALNT3, RAB11FIP1, MIS18BP1, ABHD5, DIAPH3, SLITRK4, CPSF1, SMARCA4, ADIRF, SH3BP5, HLA-B, ASF1B,
NPHP4, COL1A1, ERGIC3, PPP1R13L, MARVELD1, ADM2, ATP2A2, BDKRB2, SLC1A6, H4C15, KLF5, CD86, EFNA5, TK1, HERPUD1, PRKAB2, ARHGEF18, CRLF1, CABLES2, RAPGEF5, MFAP5, ZNF324, INCENP, AAR2, ZFHX3,
SHANK2, TMC4, INTS1, CNTNAP3, OTULINL, VPS51, SLC12A6, BNC1, NDN, TBC1D2, GOLT1A, ERP44, COL5A1, GLG1, ZNF324B, KYNU, MARVELD3, TLE2, LTBR, DROSHA, AK4, RHOBTB2, JAG2, RPS28, PARD6G,
CAPRIN1, ZNF470-DT, CDK6, NUCB1, FOXK1, MDFIC, CARMIL1, ATAD2, SOX7, HEATR1, PEX26, MICALL1, LLGL2, CYP4B1, CHAMP1, RNASE12, MEF2D, TFCP2L1, ZFP57, PDE4DIP, IL22RA1, USP53, RAP2B, INSR, AMIGO2,
THRA, CAPN1, NAXD, FAM13A, HDAC5, HNRNPA3, THRB, GJB2, MYO1D, PYGL, SLC7A1, ZSCAN18, SHKBP1, VAV2, MT1F, ACVR2B, RNF138, PLSCR3, OXSR1, CTNNB1, EYA3, KIF13A, PRR36, FTO, C19orf12,
SLC4A1AP, ZNF385A, HROB, DSC3, ADGRG1, LCE3D, SMARCA5, REEP4, USP6NL, PACSIN3, PARP2, ANKRD50, PTGES, NBEAL2, TUSC3, FOXP1, GID8, DNAJB4, FZD9, PNKP, TBX20, NLGN2, ING1, PRKD3, TUBB,
KDM1A, GTF2I, CLSTN1, RAI14, PAQR7, CAMK2N1, PAN3, EEF2K, GJB6, HTR2C, RCOR1, SORD, FOXA1, UNC93B1, MXI1, EFNA4, UNG, RHBDD1, RCN3, FRMD6, LARP4B, CBX2, FBN2, SESTD1, TCTN2,
BTBD6, LRRC3, ATP10D, THOC6, TSPAN9, DENND2B, ALCAM, SEC61A1, MANF, RTF1, BCL9, GOLPH3L, RNPEPL1, SUFU, SORBS3, LHX5, FRRS1, LPCAT4, ARHGEF10L, JTB, TSKU, SPART, JARID2, ZDHHC5, ZFP36L1,
AGO2, MAB21L1, MED16, HBE1, PSMB8, SNX27, SMG6, IER2, BTBD2, SYNGR2, PXDN, IFNAR1, PPDPF, TLR2, B4GALT1, FYCO1, TMPRSS11E, STX19, RYR2, RPL5, ADGRE2, HTRA3, HOXA6, TARS2, DDX53,
CORO2A, AIF1L, GCLC, VAPB, RRAGA, FBLN1, PGM2, MED25, PYGO2, BTN3A2, ZFP36L2, EGLN3, RASEF, PRDX2, CHPF, TNFRSF1A, WASF2, PJA1, CASP6, RPN2, HPN, JOSD1, GTPBP1, SORCS2, WIPI2,
ITCH, KANK3, EML2, AACS, GSK3B, RIN2, UPK3BL1, HECTD1, RABAC1, SAMHD1, MAP2K7, NOA1, GSDMD, TXNIP, PIK3C2B, LY6E, MAP2K4, GAREM1, EFNB2, CDC42BPG, FRMD4A, RAD51, XAGE1A, NRBP1, SPTY2D1,
RPL3, RETSAT, NUTF2, SDR42E1, GJA1, S1PR5, ADAM15, CPNE1, TMEM125, HS6ST2, TSPYL5, KLF7, ELFN2, ETNK2, LATS2, SMARCA2, TFAP2C, EIF2AK4, LMBR1, SON, FOXO1, MAML1, EXT1, PORCN, PKP1,
DHX8, GGCX, SPMIP4, APP, CMIP, HDGFL2, FZR1, PNPLA6, OTOP2, PALM, ANKFY1, LASP1, PRMT2IP, B3GALT4, MAP7, SSBP3, ZNF367, DERA, FOCAD, ZFP64, CT45A10, P2RY2, PRKD2, PCYOX1, GPRC5B,
VANGL1, HECA, GLB1, SELENOW, SMARCC1, ARHGEF7, KRT16, PLD2, WIZ, PCK2, BMF, DHPS, MLLT1, RNASEH2A, TMEM45A, KIAA1217, TENT5A, TMEM184B, HEBP1, IGFBP7, TM9SF1, INTS4, IVL, PNRC1, LLGL1,
REPS1, VAT1, NOTCH1, GUSB, FBH1, TBC1D4, SCEL, SRRM3

Down-regulated or lower (695):
ODF2L, DKK3, MRNIP, PDCD2, ATF5, HMGB3, ALS2, ZNF546, ERRFI1, TRIM66, IDH2, DNAJC9, ZNF431, DENND5A, CSRNP2, USP48, UBE2T, FRA10AC1, TSLIG1, BLM, GBA2, EOLA2, MTX3, ANP32A, UACA,
KTN1, PSMC4, MPHOSPH9, CRAT, GYG1, IFITM1, UBE2Z, ULK3, ZNF684, ZNF486, SOAT2, ARGLU1, SEC61G, HENMT1, FIGNL1, PAXIP1, PLAU, VMP1, POPDC3, SEC14L1, CD68, NPR2, FBXO6, PBDC1, ITPRIP,
TYW5, PPP3CA, MEA1, GTF2H5, SUSD5, TRIM52, CUTC, ERLIN1, ZNF485, COA7, SNRPN, S100A4, ZNF585A, TPM2, ZNF860, SLFN13, EPB41L2, MRPS16, ZNF267, KAT2B, SLC25A43, RALA, PNISR, DCBLD1, EPDR1,
CHDH, RAB31, POLR2L, EGFLAM, NIPA1, LTV1, CFLAR, ATOX1, SHLD2, ARSI, RHEB, PWP1, ETV5, CPNE7, SHC1, ZNF365, KNTC1, EID2B, CLK4, SDK1, ZNF32, COX7B, PIP4K2A, TPM1, SYNJ2,
HDDC2, ZNF558, CALU, EIF3M, SLC4A7, RP9, HACD1, ATP5ME, TM4SF1, MALT1, CCNL2, CCNJ, IMMT, SH3BP2, NGEF, ZWINT, SELENOS, WWC2, IFRD1, HOXB3, NCAPG2, HSD17B4, FAM219B, ARPC3, ZPR1,
SERPINA3, OCLN, FUT4, SQOR, WDR35, NEMP1, TPSB2, ZNF229, ANXA2, SMC6, THOC2, ARHGAP24, CEP170, ZNF235, RHPN2, KIF20B, AHRR, TMEM216, IGF2BP1, GLIPR1, SEC63, MRPS5, SLTM, HOXB6, CABYR,
HDAC2, TP53I11, SH2B3, STAT3, SDC2, RPUSD4, ZNF721, HECTD2, CEP85, SMUG1, ICE2, ZSWIM5, EIF3K, LRRC28, B3GALNT1, OSTM1, ATP11C, LUC7L3, CEP57L1, HYLS1, FBXO27, FAM216A, RNF181, COPZ1, ZWILCH,
RPL26L1, CLIP3, LPIN1, ADGRG6, PARP6, NDUFS1, DPY19L2, NSMCE4A, TBCB, FAM228B, COPS5, XKR7, AKT2, AKAP12, OSMR, MOSPD1, BIRC3, THOC7, WDR73, ZDHHC14, REXO5, COMMD10, CDCA5, C1orf216, PABIR2,
ZNF22, TMBIM4, COL11A1, PNMA2, AGTPBP1, SDHB, RNASEH1, ELMOD1, RAP1B, ZNF420, SSR4, CYP20A1, NAT9, SIRT2, SNF8, FHL2, CTNNAL1, RIC8A, ZNF260, HERC4, IKBIP, SOX21, BLTP3B, KIF4A, RXYLT1,
GRHPR, INTS6L, ARHGEF6, ZNF181, MACF1, EARS2, RNF25, CRY1, HMGA2, ZFYVE16, PSMC3IP, RSRC2, SPATS2L, LSM8, GXYLT1, CHCHD2, PPIE, CLTA, ANTXR2, TTLL7, CENPVL3, CHPT1, ECD, TRIP4, CISD1,
ZUP1, RGS20, ESYT2, SNX3, KCTD6, EXO5, RBMX2, ATP5MK, TMPRSS2, UMPS, UROS, SNX14, DMXL2, HTATSF1, CEP135, POLR1E, F2RL1, GLRX2, TOMM5, NPAS2, NDUFA1, VBP1, FBXO22, CCDC40, ZFP30,
ZNF146, ANLN, HUS1, IPO7, EML1, BCL2A1, MXRA8, PTP4A2, ASPHD1, BTNL9, RBM24, NUP98, TIMM50, HNRNPF, SMIM3, STK32B, GALNT11, FBLL1, DYRK1B, CEP43, RASSF3, PRAME, CARS1, CNPY2, SS18,
MRGBP, NDUFB8, CIB2, MOCS2, MFGE8, SPDL1, TMEM126B, CAPN2, CCDC14, MYEF2, GPATCH1, FBL, KRABD4, STOM, TTC14, OGT, IRAK2, SOCS6, RBBP8, MRPS15, PTPRH, COA4, UPF3B, ANAPC13, MAP3K20,
AKNAD1, NDUFS5, DKK1, PHAX, GDI1, MTM1, NT5C, PIK3R3, GTF2H2, GRIP2, GNE, COLEC11, OTUD3, MUSK, TTC12, UNC13B, MRPL32, SLC29A1, POGLUT1, MSRB3, ARSJ, OXTR, RPSA2, STAMBPL1, LARP6,
DMTF1, SNUPN, MRPL11, COX17, APTX, CA8, CENPI, CABLES1, TOPBP1, GSTT2B, TMEM26, ITGA5, LANCL2, HOXC8, PTPRJ, NME4, CTR9, ZNF43, PPM1F, PADI2, VCL, NEU3, ZNF347, CCNL1, SIRAL1,
ACOX2, RMC1, ELOB, UQCRH, TMEM220, MRAS, NOM1, NES, SLC4A2, NBPF8, MRPL46, SEMA4B, THSD4, IFT25, PRC1, TP53I3, RBM3, TXLNA, BIRC7, LPIN2, GALNT1, PDCD5, DNMBP, GTF2H2C_2, MRC2,
AP4M1, ATP5F1B, ATP5MC1, PRKD2, MRPL20, COL9A3, WDR45B, SLC9A2, GEN1, GSTK1, EXOSC1, TCEAL1, C8orf88, NUP107, HOXC6, GNL2, MYPN, HJURP, PPP1R8, TTC1, IL18BP, COX7A2, NCEH1, FOXS1, ZSCAN12,
SSX2IP, PABPC1L, MED29, UQCC1, EID2, IAH1, RWDD1, ETF1, PAM16, CEP83, ZNF525, KPNA5, HACD3, MTFR1L, ZNF780A, CHUK, MAP3K7, RIMBP3C, PPP1R14A, MAPK6, SLC7A10, CPNE8, CD63, THEM4, SPAG5,
QTGAL, CES1, UBA2, EIF4G2, CCDC18, MALL, ZFP69, IFITM2, DNAI1, ZDHHC6, SLC38A1, TEFM, SYNM, KRR1, ATG16L1, FBXO17, TBCEL, SHH, SPIN3, SRSF5, TM4SF18, CCDC88A, SAXO6, SECISBP2L, GCFC2,
CYB5B, CREBZF, SCN8A, PCDHGA5, ZNF605, PRPS1L1, RIGI, CHSY1, TCEAL4, SREK1, ELOVL2, CDCA8, SH3KBP1, NUDT2, CEP55, UBA3, FERMT2, GNG11, PFDN5, MUC12, PHLDA1, HSF2, POMGNT1, F8, BMERB1,
RBM39, RBFA, NEK9, ZNF566, TRNP1, SARM1, SPAG9, HABP4, PCDHB11, EMP3, INPP5F, SNAPC5, RNF146, CYP2R1, CHD6, AMN1, MYBL1, MICAL1, ARL4C, UBE3C, RTTN, AVL9, PRR13, DHX32, MYO5A,
OAZ2, FKBP1A, MAT2A, SATB2, DDX1, NAP1L4, TAF12, ATAD2B, FOXRED1, ZNF875, ITGBL1, GNL3, RASSF8, S100A6, C1orf52, DENND5B, CD2BP2, DLL3, TAF9, BASP1, NEK3, PBX3, RASL11A, ZNHIT6, TIAL1,
LSM5, CCT2, CCN5, POLR2I, CNDP2, KLHL14, SUGP2, MRPL42, WWTR1, INTS13, MAPDA, ARRB1, EEF1B2, KIF23, VMA21, NOC3L, MCTS1, WDR12, YEATS4, NEXN, DDX55, CTBS, USP12, SAP18, DNAJB6,
PAF1, COX6B1, EVA1B, CTPS1, NDUFAB1, RRN3, AK6, LONRF3, SPPL2A, ZSCAN30, CHIC1, AIFM1, GTF2A2, ZNF195, CZIB, LARP4, DNAH5, STN1, NUP37, SGO2, PON2, LGALS1, PLOD2, TMEM138, ZNF514,
DPY19L1, KLHL4, UTP18, C10orf88, EML4, ZNF354A, TIMM21, TMED3, MICB, CAPNS1, PHLPP2, MCTP1, FAM50A, ICA1L, COPS2, CBL, RPAP3, GOLGA8B, ZNF569, HOXB5, VTI1A, VAMP5, COL21A1, CAPRIN2, ZNF428,
NRIP3, COMMD4, ASPH, IL13RA1, MYADM, UGGT1, TRIM6-TRIM34, ITGAV, ZCCHC17, PARG, VSTM1, ZNF621, MAP1B, MYSM1, STARD3NL, CBX1, MRPL41, EFHD1, TRPT1, DUS4L-BCAP29, CDHR3, SEMA3A, CCDC50, JAM3, BUB3,
AS3MT, WTAP, BTN2A1, TSPAN15, PCGF6, NDUFA12, CIP2A, PEDS1, UGDH, COIL, AAGAB, PPIA, PPIH, SLC35F2, FGF13, TBC1D8, KIF21A, CYSTM1, PDZD11, TNFRSF11A, SLC9A7, CUL1, HOXB2, CACNA2D1, ZBED5,
EID3, NRSN2, WDR27, DRD2, DIABLO, ADPGK, RUMY2, YWHAQ, CEP20, TARS3, FRMD5, TRAK2, ZNF239, PBLD, GTF3C6, ZBTB10, LIFR, ZNF780B, CD99L2, PDE6D
